Organism: Homo sapiens
Source: Enrichr library RummaGEO DrugPerturbations 2025
Set type: genes differentially expressed after treatment with a drug or compound
Resource: https://rummageo.com/

Up-regulated or higher (50):
ACSM3, ADM, ALPK3, AVIL, C3AR1, C8orf44-SGK3, C9orf72, CCNL1, CD24, CLEC1B, DCAF4L1, DMXL2, DNAH17, DRAM1, FRRS1, GK, GNRH1, HPSE, JAK2, KCNH7, LMNB1, MCTP1, MGAM2, MYD88, MYRFL,
NBPF10, NOTCH2NLB, OLIG1, PRSS58, RHOQ, SEPTIN14, SLC26A8, SLPI, SOCS3, STAC, STEAP4, TAAR1, TAFA2, TEX30, TLR10, TLR5, TMEM273, TMTC1, UNC5A, UPP1, VNN1, VSIG10, WSB2, ZBED6, ZNF267

Down-regulated or lower (64):
TSPEAR, SEPTIN8, SEPTIN9, PDK2, SPDYE21, GRIN2C, MEIS2, RANBP10, GSTP1, RTL6, RNF187, ADIPOR1, TSPAN5, OLFM1, ZER1, LTBP4, RAD23A, HBA2, COL26A1, NKG7, SYTL2, ZNF395, PID1, CDC34, PRR5,
ASCC2, CYP2S1, TRIM40, PTGDS, TMEM109, ADCY9, C9orf78, EPHA2, PPP1R9B, DPYSL2, MPP3, TUBB2A, UPK3BL1, RPIA, RHOF, MUC12, AGPAT4, UCP2, RAB11FIP5, MKRN1, SASH1, ATP6V0C, RTN1, CTNNBIP1, FOXO3,
DCAF12, TMOD1, CTTNBP2, SNCA, PDZD4, PIP4K2A, UBXN6, TEF, PRDX2, FECH, SSBP3, SGCD, MICAL2, DPM2

Gene list: GSE196117 6 V 5 CLARITHROMYCIN HUMAN
Study: GSE196117
